# PRPF8

Organism: Homo sapiens
Source: Harmonizome dataset CM4AI KOLF21J CRISPRi Gene Perturbation Atlas
Set type: gene perturbation
Association: gene-gene perturbation associations by differential expression of gene A following perturbation of gene B
Measurement: gene expression by RNA-seq

pre-mRNA processing factor 8. Pre-mRNA splicing occurs in 2 sequential transesterification steps. The protein encoded by this gene is a component of both U2- and U12-dependent spliceosomes, and found to be essential for the catalytic step II in pre-mRNA splicing process. It contains several WD repeats, which function in protein-protein interactions. This protein has a sequence similarity to yeast Prp8 protein. This gene is a candidate gene for autosomal dominant retinitis pigmentosa. [provided by RefSeq, Jul 2008] (NCBI Entrez Gene Database, 10594)

Increased expression (264):
LILRB3, TNFRSF4, PTGER2, PRODH, RGPD4, SMPX, KCNE3, KCNE2, CPB2, OCSTAMP, DLX4, PRSS36, ABCG4, TRPV6, SCNN1G, MFAP5, MYOM2, SLC23A3, SLC23A1, PECAM1, TRIM77, ARHGEF15, SLC5A11, C16orf89, TRPV3,
MEIKIN, SMLR1, FOXJ1, PCDHGA11, SOST, SPDEF, GRM2, ANXA2R, CD22, ZC2HC1B, OR6B1, NRGN, GPD1, ICAM2, FGF7, AANAT, LRRC63, GPR33, MMP20, LGALS2, SPACA3, KCNU1, PRDM1, IL18R1, FAM9B,
PMCH, MIXL1, KY, CACNA1F, MPPED1, IFIT2, DMP1, PTPRQ, PCDHB14, DDX43, ISM2, FAM153A, GPR4, NTRK2, SRPX2, GJA9, IRF7, PRDM6, ESR1, HSPB6, ARHGAP15, ZAR1L, S1PR1, OR2A12, CXCL14,
NR1I2, HNF1B, CLIP4, MAG, LHCGR, HMGCLL1, RNF17, ALOX15, HCRTR1, ATG9B, FOXA2, DGAT2L6, RASD2, C8orf48, APLN, CCDC62, PTAFR, ZNF560, ROBO4, SACK1A, CRYAB, SOX1, NOTO, HTR6, SLC6A1,
F5, CARD18, NPAP1, CHRND, COLEC10, ZNF446, SLC15A5, HAO2, CCDC197, DEFB109B, DUSP13B, CNGB3, KLK13, COL6A5, TTC16, ASTL, KCNV1, SPEF2, PARVG, NRIP2, IL40, LMOD2, CALHM2, MINDY4B, C11orf16,
CD53, CLEC4D, ACP7, GABRR2, SHLD3, TBXA2R, NUPR1, LIPT2-AS1, ANKRD53, TPPP2, ADAM12, WNT4, CNGB1, FBXO15, PATL2, TEX29, CCDC178, LRRC24, LY6G6C, MZB1, ABI3, LOC124901872, KCNA7, WDR49, SIGLEC15,
TMEM31, CTSF, IBSP, LOC114841035, HSD11B1, NMBR, KLHL10, PLA2G2C, CRYBA1, CDHR4, NIBAN3, PRSS55, MFNG, GPR50, KRT16, TBPL2, CARMIL3, GP1BA, FNDC5, LRRC43, IER5L, RUFY4, SLC24A4, CABP2, NOS3,
CYP2J2, ETV3L, EPO, PLGLB1, CD80, TEDC1, PLAAT4, C10orf90, RETNLB, PPDPFL, TESPA1, PIH1D2, ACKR1, DEFB107B, S100Z, ELFN2, KCTD4, KCNK13, CST1, MSANTD1, MAN2A2, ZNF132, ACAN, GARIN6, MINAR2,
RFX4, IGFBP3, IGSF23, ZNF641, CST6, BHMT, SMPD2, AGAP6, ZNF513, PKHD1L1, HHIPL1, SP140L, UACA, ECSCR, MROH1, NUBP1, MED26, RCOR3, RARB, KMT5A, AGAP2, TTLL9, RAB31, PI4K2B, ANKRD9,
ZSCAN1, MSC, TRAM1, ISCU, TMEM26, OGFR, CEBPZ, LPAR3, RFX8, UBXN11, IRF9, COL6A6, TMEM213, TULP2, RABEPK, SNRNP70, PKM, DMD, SGTB, NT5M, LHFPL4, LIN7C, PLEKHA4, NANOGP8, MEIS3,
M6PR, MRAS, RPL21, CABP1, USF1, ZBTB4, SRSF11, LBR, ZNF532, ATP5MJ, CDK11B, NECTIN1, RAD51AP1, ZNF394

Decreased expression (114):
- H2AC11 (H2A clustered histone 11)
- TSHZ1 (teashirt zinc finger homeobox 1)
- SP6 (Sp6 transcription factor)
- STK31 (serine/threonine kinase 31)
- SLC22A7 (solute carrier family 22 member 7)
- HES2 (hes family bHLH transcription factor 2)
- CFAP58 (cilia and flagella associated protein 58)
- RAMP1 (receptor activity modifying protein 1)
- PLA2G15 (phospholipase A2 group XV)
- MMACHC (metabolism of cobalamin associated C)
- ACTR3C (actin related protein 3C)
- AOC3 (amine oxidase copper containing 3)
- TBCD (tubulin folding cofactor D)
- ABHD14A (abhydrolase domain containing 14A)
- TRPC6 (transient receptor potential cation channel subfamily C member 6)
- ALKAL1 (ALK and LTK ligand 1)
- NTMT2 (N-terminal Xaa-Pro-Lys N-methyltransferase 2)
- GOLGA6L7 (golgin A6 family like 7)
- GPR34 (G protein-coupled receptor 34)
- ASB2 (ankyrin repeat and SOCS box containing 2)
- GGACT (gamma-glutamylamine cyclotransferase)
- PCDHA5 (protocadherin alpha 5)
- ZNF436 (zinc finger protein 436)
- KLF11 (KLF transcription factor 11)
- GPR162 (G protein-coupled receptor 162)
- BTC (betacellulin)
- TBX19 (T-box transcription factor 19)
- MAPK15 (mitogen-activated protein kinase 15)
- PLA2G2A (phospholipase A2 group IIA)
- FMO4 (flavin containing dimethylaniline monoxygenase 4)
- CDH17 (cadherin 17)
- SATL1 (spermidine/spermine N1-acetyl transferase like 1)
- LGALS14 (galectin 14)
- GBX1 (gastrulation brain homeobox 1)
- PCDH20 (protocadherin 20)
- SIAH3 (siah E3 ubiquitin protein ligase family member 3)
- ABLIM2 (actin binding LIM protein family member 2)
- RAB19 (RAB19, member RAS oncogene family)
- WDR70 (WD repeat domain 70)
- USP34 (ubiquitin specific peptidase 34)
- ZBTB49 (zinc finger and BTB domain containing 49)
- CCDC30 (coiled-coil domain containing 30)
- ANAPC4 (anaphase promoting complex subunit 4)
- RUNDC1 (RUN domain containing 1)
- PPP2R2C (protein phosphatase 2 regulatory subunit Bgamma)
- GLI2 (GLI family zinc finger 2)
- GYS1 (glycogen synthase 1)
- ITSN1 (intersectin 1)
- DBNL (drebrin like)
- TMEM41B (transmembrane protein 41B)
- H4C5 (H4 clustered histone 5)
- ATOX1 (antioxidant 1 copper chaperone)
- EPSTI1 (epithelial stromal interaction 1)
- PLAT (plasminogen activator, tissue type)
- HSD17B10 (hydroxysteroid 17-beta dehydrogenase 10)
- P4HA3 (prolyl 4-hydroxylase subunit alpha 3)
- ATP2C1 (ATPase secretory pathway Ca2+ transporting 1)
- UVSSA (UV stimulated scaffold protein A)
- ATP2B2 (ATPase plasma membrane Ca2+ transporting 2)
- DDIT3 (DNA damage inducible transcript 3)
- PARP9 (poly(ADP-ribose) polymerase family member 9)
- SMARCE1 (SWI/SNF related BAF chromatin remodeling complex subunit E1)
- RIMS4 (regulating synaptic membrane exocytosis 4)
- DDX60 (DExD/H-box helicase 60)
- POPDC1 (popeye domain cAMP effector 1)
- ENDOD1 (endonuclease domain containing 1)
- H2AC8 (H2A clustered histone 8)
- LGALS8 (galectin 8)
- TMEM114 (transmembrane protein 114)
- KCNJ13 (potassium inwardly rectifying channel subfamily J member 13)
- EHD2 (EH domain containing 2)
- NSA2 (NSA2 ribosome biogenesis factor)
- KDM8 (lysine demethylase 8 (putative))
- SAXO1 (stabilizer of axonemal microtubules 1)
- WHRN (whirlin)
- CD81 (CD81 molecule)
- SERPINE2 (serpin family E member 2)
- CIDEB (cell death inducing DFFA like effector b)
- FBXO43 (F-box protein 43)
- NUAK1 (NUAK family kinase 1)
- HPSE (heparanase)
- GRHL1 (grainyhead like transcription factor 1)
- SLC1A2 (solute carrier family 1 member 2)
- TECPR1 (tectonin beta-propeller repeat containing 1)
- USP33 (ubiquitin specific peptidase 33)
- CDC45 (cell division cycle 45)
- ERBB2 (erb-b2 receptor tyrosine kinase 2)
- MRTFB (myocardin related transcription factor B)
- PRR14L (proline rich 14 like)
- MAPK1IP1L (mitogen-activated protein kinase 1 interacting protein 1 like)
- ZNF367 (zinc finger protein 367)
- AREL1 (apoptosis resistant E3 ubiquitin protein ligase 1)
- IPO4 (importin 4)
- ZHX2 (zinc fingers and homeoboxes 2)
- RAB35 (RAB35, member RAS oncogene family)
- TTC39C (tetratricopeptide repeat domain 39C)
- ATF3 (activating transcription factor 3)
- EXOC6B (exocyst complex component 6B)
- RB1 (RB transcriptional corepressor 1)
- SLC71A2 (solute carrier family 71 member 2)
- MTHFD1L (methylenetetrahydrofolate dehydrogenase (NADP+ dependent) 1 like)
- ABITRAM (actin binding transcription modulator)
- SACK1E (scaffolding CK1 anchoring protein E)
- ARL6IP4 (ARF like GTPase 6 interacting protein 4)
- ICAM3 (intercellular adhesion molecule 3)
- RGL1 (ral guanine nucleotide dissociation stimulator like 1)
- FAS (Fas cell surface death receptor)
- ZNF783 (zinc finger protein 783)
- FUT8 (fucosyltransferase 8)
- RSKR (ribosomal protein S6 kinase related)
- XPO7 (exportin 7)
- EFHC1 (EF-hand domain containing 1)
- CHST10 (carbohydrate sulfotransferase 10)
- BLOC1S2 (biogenesis of lysosomal organelles complex 1 subunit 2)
